# Down-regulated Soluble Proteins In Cerebral Cortex Of 12 Wk R6/2 Mice PXD004973

Organism: Mus musculus
Source: Enrichr library HDSigDB Mouse 2021
Set type: gene signatures collected for Huntington's disease research
Resource: https://www.hdinhd.org/

Genes (326):
Dmac1, Mink1, Gpm6a, Acy1, Ncoa3, Nme6, Sumo3, Ccdc177, Sgtb, Loxl2, Ift22, Fkbp3, Ppfia4, Dok2, Pdss2, Gse1, Tchp, Dctn2, Stoml2, Trap1, Kctd16, Hip1r, Tars2, Mief1, Scamp3,
Rpn1, Cnksr2, Ywhag, Hsp90b1, Vamp1, Ipcef1, Atp2b2, Napsa, mt-Co3, Actc1, Atp11c, Trmt10a, Spef2, Syt12, Macf1, Tnnc2, Nab1, Akap5, Relch, Milr1, Pitpnm2, Cacna1e, Hnrnpa3, Aga, Srsf3,
Trip11, Coch, Zeb1, Eif1, Btbd8, Iqsec2, Rims1, Siglecl2, Itsn1, Sec14l5, Snap25, Arl15, Syt7, Tmem260, Nefm, Ehd3, Pnn, Kmt5b, Efhd2, Csf1r, Nop16, Dlgap2, Cd300lf, Ccdc136, Arf5,
Coa6, Sptbn2, Cyria, Ppp1r9a, Napa, Prkcd, Ywhah, Ppp3ca, Arhgap29, Ncam1, Tspan2, Slc38a3, Actn4, Zfp36, Uso1, Cox17, Rab15, Tmem41b, Plpp1, Itpka, Ryr1, Dtd1, Cd300ld4, Nme3, Arhgef2,
Bmp1, Rpa2, Mocos, Nt5dc3, Casc3, Myl4, Nab2, Kat2a, Fam161a, Lamp5, Slc25a30, Psen1, Syngap1, Phactr1, Eef1d, Myh6, Rfx3, Shroom2, Vamp2, Uqcrc1, Lrpap1, Prdx4, Hexim1, Gde1, P3h1,
Hspa1a, Sass6, Nfatc2ip, Ccdc80, Dpagt1, Map4, Fabp5, Matn2, Apoe, Hypk, Septin3, Pnp, Wasf3, Atp6v1g2, Ccdc9, Ddt, Chd5, Cope, Pip4k2c, Ankrd13b, Pdia6, Atp2b1, Tubb4a, Numbl, Sparc,
Tom1, Ddx17, Enpp2, C2cd4c, Mapre3, Ddx27, Fam120a, Mpp3, Cops8, Fxyd5, Cdc37, Camkk2, Caprin1, Tmprss13, Cactin, Faim2, Fdps, Egr1, Elf3, Vkorc1, Ppp1r9b, Slc4a10, Srcin1, Ythdc1, Dagla,
Pkd1, Ndfip2, Ccdc170, Kcnip4, Bcl2l13, Fblim1, Rab11a, Shank1, Serinc1, Gnptab, Cox7a2, Msi2, Ggnbp2, Tardbp, Lingo1, Mon1b, Elmod1, Arhgap12, Cnbd2, Tsr1, Lasp1, Actr5, Camkk1, Tpd52, Pld3,
Dusp3, Kat2b, Smc5, Gtf2a1, Slc6a17, Rps14, Dnajc6, Trpm2, Hnrnpf, Wscd1, Ubn2, C2cd5, Baalc, Cfap298, Mccc1, Timmdc1, Pkp4, Pde4b, Sgta, Msmo1, Slc6a1, Capzb, Entpd6, Zbtb20, Clic6,
Pfdn2, Ctcf, Stx16, Immt, Cdh13, Vti1b, Cars2, Fez2, Tppp, Epsti1, Cryab, S100b, Kmt5a, Aimp2, C5ar1, Camk2a, Bcat1, Prkdc, Nucb1, Stx1a, mt-Nd3, Eif4h, Ctnnd2, Sike1, Actb,
Kcnj2, Ttc23, Thrap3, Smarcc2, Gnat3, Tmem65, Ahnak2, Unc93b1, Pygm, Dag1, Haus6, Ndufb8, Pdk2, Ska3, Ccpg1, Ttc21b, Rph3a, Vti1a, Vps37c, Sptbn1, mt-Atp6, Kif21b, Mlf2, Impa1, Calb1,
Tnfaip8, Nr2c2ap, Map1a, Mapre2, Mpp2, Epha3, Pcp4l1, Map2, Pde1a, Shroom4, Evc, Tcirg1, Dnaja2, Ncor2, Map3k15, Synpo, Bdnf, Atp2a2, Tmem97, Pgap4, Lin54, Rdh10, Cap2, Mast4, Stk36,
Gabra4, Hpcal4, Mettl27, Ccdc187, Dlg3, Slc7a3, Ppp2r5b, Bri3bp, Haao, Nap1l4, Kif7, Fnbp1, Shank3, Mier1, Tom1l2, Syt2, Erc1, Hnrnpdl, Actr3b, Srebf2, Clu, Ubqln2, Nat1, Nasp, Dctn1,
Ciapin1
